Gene set: CPC020 HT29 6H-BRD-K53308430-10.0
Species: Homo sapiens
Database: Enrichr library LINCS L1000 Chem Pert
Set type: genes differentially expressed after treatment with a drug or compound
Resource: https://clue.io/

Up-regulated or higher (43):
- ZNF329 (zinc finger protein 329)
- APOA1 (apolipoprotein A1)
- TM9SF1 (transmembrane 9 superfamily member 1)
- KLK13 (kallikrein related peptidase 13)
- CARMIL1 (capping protein regulator and myosin 1 linker 1)
- PNMA2 (PNMA family member 2)
- ERG28 (ergosterol biosynthesis 28 homolog)
- COPS7B (COP9 signalosome subunit 7B)
- ZWINT (ZW10 interacting kinetochore protein)
- NPAS1 (neuronal PAS domain protein 1)
- EPB41L1 (erythrocyte membrane protein band 4.1 like 1)
- NPR2 (natriuretic peptide receptor 2)
- IMPDH1 (inosine monophosphate dehydrogenase 1)
- CRY2 (cryptochrome circadian regulator 2)
- IL22RA1 (interleukin 22 receptor subunit alpha 1)
- DPF2 (double PHD fingers 2)
- CRTC3 (CREB regulated transcription coactivator 3)
- DCAF11 (DDB1 and CUL4 associated factor 11)
- NPHP4 (nephrocystin 4)
- NOLC1 (nucleolar and coiled-body phosphoprotein 1)
- CEP68 (centrosomal protein 68)
- ICAM3 (intercellular adhesion molecule 3)
- RTN3 (reticulon 3)
- IL17RC (interleukin 17 receptor C)
- ZWILCH (zwilch kinetochore protein)
- DTX2 (deltex E3 ubiquitin ligase 2)
- P2RY2 (purinergic receptor P2Y2)
- EDA (ectodysplasin A)
- GPD2 (glycerol-3-phosphate dehydrogenase 2)
- PMS2P1 (PMS1 homolog 2, mismatch repair system component pseudogene 1)
- RPAIN (RPA interacting protein)
- DICER1 (dicer 1, ribonuclease III)
- DKK3 (dickkopf Wnt signaling pathway inhibitor 3)
- PLEKHH3 (pleckstrin homology, MyTH4 and FERM domain containing H3)
- OR10J1 (olfactory receptor family 10 subfamily J member 1)
- EI24 (EI24 autophagy associated transmembrane protein)
- TBC1D1 (TBC1 domain family member 1)
- GNG5 (G protein subunit gamma 5)
- SPEN (spen family transcriptional repressor)
- IFNW1 (interferon omega 1)
- OPTN (optineurin)
- CDC14A (cell division cycle 14A)
- MIA2 (MIA SH3 domain ER export factor 2)

Down-regulated or lower (21):
- ACTL7B (actin like 7B)
- ACTL8 (actin like 8)
- ASS1 (argininosuccinate synthase 1)
- ATF6 (activating transcription factor 6)
- ATP6V0C (ATPase H+ transporting V0 subunit c)
- BBS4 (Bardet-Biedl syndrome 4)
- BTBD7 (BTB domain containing 7)
- CYLD (CYLD lysine 63 deubiquitinase)
- DDX3X (DEAD-box helicase 3 X-linked)
- DNMBP (dynamin binding protein)
- EED (embryonic ectoderm development)
- EPB41L2 (erythrocyte membrane protein band 4.1 like 2)
- GATA3 (GATA binding protein 3)
- KLHL21 (kelch like family member 21)
- KNL1 (kinetochore scaffold 1)
- MAPKAPK2 (MAPK activated protein kinase 2)
- NUS1P3 (NUS1 pseudogene 3)
- OXCT1 (3-oxoacid CoA-transferase 1)
- PLCB3 (phospholipase C beta 3)
- RECK (reversion inducing cysteine rich protein with kazal motifs)
- SKIC2 (SKI2 subunit of superkiller complex)
